Organism: Homo sapiens
Source: Enrichr library LINCS L1000 Chem Pert
Set type: genes differentially expressed after treatment with a drug or compound
Resource: https://clue.io/

Up-regulated or higher (24):
APOA1, APOC3, ARHGAP6, ARL4A, CD36, CLU, COCH, CYP3A5, DSTN, FLNA, H1-2, HBE1, HMGCS1, IDI1, ITPRID2, LDLR, MSMO1, NEBL, PRR7, PXMP2, RPL36, TFPI, TMEM158, TPD52L1

Down-regulated or lower (61):
- ADM (adrenomedullin)
- ALDH2 (aldehyde dehydrogenase 2 family member)
- ALDH7A1 (aldehyde dehydrogenase 7 family member A1)
- AUTS2 (activator of transcription and developmental regulator AUTS2)
- BICC1 (BicC family RNA binding protein 1)
- CAPN3 (calpain 3)
- CCND1 (cyclin D1)
- CD74 (CD74 molecule)
- CIAO3 (cytosolic iron-sulfur assembly component 3)
- CPE (carboxypeptidase E)
- CPQ (carboxypeptidase Q)
- CXCL14 (C-X-C motif chemokine ligand 14)
- EFEMP1 (EGF-like fibulin extracellular matrix protein 1)
- EHBP1 (EH domain binding protein 1)
- EPB41L3 (erythrocyte membrane protein band 4.1 like 3)
- FGFBP1 (fibroblast growth factor binding protein 1)
- FGFR3 (fibroblast growth factor receptor 3)
- GLIPR1 (GLI pathogenesis related 1)
- GNG11 (G protein subunit gamma 11)
- HLA-DQA1 (major histocompatibility complex, class II, DQ alpha 1)
- HLA-DQB1 (major histocompatibility complex, class II, DQ beta 1)
- HOPX (HOP homeobox)
- IGFBP5 (insulin like growth factor binding protein 5)
- IGKC (immunoglobulin kappa constant)
- IGKV1-5 (immunoglobulin kappa variable 1-5)
- IGL (immunoglobulin lambda locus)
- IPO13 (importin 13)
- JCHAIN (joining chain of multimeric IgA and IgM)
- KIAA0930 (KIAA0930)
- KRT14 (keratin 14)
- KRT17 (keratin 17)
- KRT6A (keratin 6A)
- KRT6B (keratin 6B)
- LGR5 (leucine rich repeat containing G protein-coupled receptor 5)
- LMO3 (LIM domain only 3)
- LOX (lysyl oxidase)
- LTBP2 (latent transforming growth factor beta binding protein 2)
- MFAP5 (microfibril associated protein 5)
- NRCAM (neuronal cell adhesion molecule)
- NXN (nucleoredoxin)
- PDE4B (phosphodiesterase 4B)
- PEG10 (paternally expressed 10)
- PI3 (peptidase inhibitor 3)
- PIGB (phosphatidylinositol glycan anchor biosynthesis class B)
- PMM2 (phosphomannomutase 2)
- PNMA2 (PNMA family member 2)
- POSTN (periostin)
- PTGIS (prostaglandin I2 synthase)
- PTHLH (parathyroid hormone like hormone)
- RAPGEF5 (Rap guanine nucleotide exchange factor 5)
- RNASE1 (ribonuclease A family member 1, pancreatic)
- SDC1 (syndecan 1)
- SEL1L3 (SEL1L family member 3)
- SHB (SH2 domain containing adaptor protein B)
- SIRPA (signal regulatory protein alpha)
- SLC7A5 (solute carrier family 7 member 5)
- SLPI (secretory leukocyte peptidase inhibitor)
- SPRR1A (small proline rich protein 1A)
- SPRR1B (small proline rich protein 1B)
- VSNL1 (visinin like 1)
- WNT5A (Wnt family member 5A)

Gene list: LJP008 HA1E 24H-NPK76-II-72-1-10
